# ML-130

Organism: Homo sapiens
Source: Enrichr library LINCS L1000 Chem Pert Consensus Sigs
Set type: genes differentially expressed after treatment with a drug or compound
Resource: https://maayanlab.cloud/sigcom-lincs/#/Download

Up-regulated or higher (247):
ACKR1 ACSL4 ACSL5 ADAMTS1 ADGRG6 ADH1B AKAP8 ALB ALG5 AMOTL2 ANKRD28 APOA1 APOB APOC2 APOC3 AQP9 AREG ARFIP1 ARGLU1 ARHGDIB ARHGEF6 ARL4A ARPP19 ASCC3 ATF1
AURKA BCHE BMI1 BRD8 BTK C1R C2CD5 C4BPB CAB39 CASP4 CBX3 CCL21 CCNB1 CCNE2 CCNF CD200 CDC25A CDC7 CDK1 CDK13 CEP57 CFI CHEK1 CHI3L1 CKAP2
CLEC2B CNOT4 CNR1 COL2A1 CPB2 CREBBP CTSK CXCL6 CYP2C9 CYTL1 DCP2 DCPH1 DDX47 DEK DEPDC1 DIO1 DPYD DYRK1A EFEMP1 EFNA1 EFNB3 EIF1AX ELOVL2 ENC1 EPS15
ERBB2 ERLIN1 ESR1 EVI2A F13A1 FABP4 FAM3C FBXO5 FEZ2 FGB FST FUT9 GAD1 GAS1 GBP2 GOLGA8A GPER1 GPNMB GSDME GSTM3 GTF3A GTSE1 HEBP1 HERC5 HMGB2
HMGCR HMMR HOMER1 HOXC6 HPF1 IGF2BP3 IGFBP1 IL1R1 IL1RAP INTS6 IRS1 IRS2 ITIH1 JADE2 JMJD6 KIAA0753 KIF18B KIF20A KLHL2 KRAS KRT23 LBP LMO2 LPIN2 LRIG1
LUC7L3 LYPD1 MCTP1 MED28 METTL4 MICB MICU2 MIOS MMD MMP2 MMRN1 MRPL33 MRPS28 MRPS30 MRTFB MSL1 MST1 MTF2 MTMR4 MYO5C N4BP2L2 NAT1 NCAM1 NCOA2 NIPSNAP2
NLGN4X NPAT NPRL2 NPY1R NRIP1 NRN1 NSL1 NUDT1 NUP153 NUP50 NUP54 OGT OLFML2B OXSM PDGFC PDGFRA PEG3 PLCB3 PLIN1 PLK1 PLS3 PNISR PNOC PPP2R3C PPP4R1
PRIM1 PRPS2 PRRC2C PTPN2 PUDP PWP1 RAB13 RBBP8 RCHY1 REG1A REG3A RELN RESF1 RMI1 RNF6 RPA3 RRS1 RSBN1 SAP30 SC5D SCG5 SCGB2A2 SCML1 SCRG1 SELENOF
SERPINA4 SETD2 SLBP SLC19A2 SLC25A15 SMC1A SNCA SNX10 SORL1 SPC25 SPINK1 SPTSSA SRSF11 SRSF5 SST STARD13 SULT2A1 SUV39H1 SUZ12 SYBU TAB2 TACC3 TAF5 TDG TEFM
TIMM9 TM4SF4 TMEM70 TMX1 TNFRSF10B TOP2A TSC22D2 TSPAN5 TTR UGT2B15 UGT2B28 UTP14A VEZF1 VGLL4 VSIG4 WEE1 YTHDF3 ZFP36L2 ZFPM2 ZHX2 ZNF410 ZNHIT3

Down-regulated or lower (247):
PCYOX1 ALDH2 CCDC86 NEFM RBP1 CYBA DUSP5 S100A9 OLFM4 TRIM16 AKR1B1 ADA2 FABP5 FZD7 ITM2C AQP3 RAB3B TMEM268 NANS NQO1 MGLL SPTAN1 POLR2I NEBL RETREG1
LEFTY1 CD151 GNAQ PDAP1 TMEM158 RNH1 HMOX1 IGFBP5 LAMP3 CTSZ HTATIP2 COL1A2 PRPF4 GPI KLK3 IER3 ASNS KCNK3 BSG TALDO1 TMEM176B VEGFA CUX1 TSPAN1 EIF5A
CSTA CLCA4 JUN CKB TM7SF2 ATP2C2 ARPC1B SERPINB4 CEACAM8 HBB CEACAM5 NDRG1 THBS1 RGCC COG7 NPR3 ITGA6 CYB5R2 INHBA MAPK13 GNAI2 MAP7 PSMB7 TGFA AK1
LYZ FOS CEACAM6 ARHGEF4 AHSP PLCB4 GPX4 DDA1 KDM5D POR SLC47A1 SLC26A2 RGS10 COXFA4L2 ALDOA CD177 FAM149A POLR2J2 PYGB ATF3 CALML4 NQO2 CA2 CD59 GGT1
DNAJB1 GSTP1 CHGB SLC2A4RG TBCB SLC15A2 EPB41L3 BBOX1 WFDC1 ATP6V1G1 TTC39A S100A2 GALNS DLD CPM TNFRSF21 ALDH3A2 CDC37 CSTB VIM SLC44A4 UCHL1 CD83 NFASC SRC
FBXO11 IFI6 CAST MSRB2 NRIP3 LTF XK FOXF1 DDIT4 RPS4Y1 GCLM NEFH CAPNS1 COTL1 SORD TSPYL5 NBL1 CYP4B1 BAG3 FBN2 PSAP QPCT TXN PHACTR2 AHNAK2
PRUNE2 TRIP6 EZR HLA-B RNF10 MLF1 MRPL23 SPAG1 TCF7 PSMD8 TACSTD2 AOC1 SLC14A1 CALML5 ACOT7 SQSTM1 PRKCD UBE2M ADM P4HB ASRGL1 RET TUBB4B SPRY4 MALL
PKM PRPF19 EDF1 HLA-DQA1 DSC3 CIB1 MICAL1 HSPA5 PHKA1 HLA-DRA FXYD3 OPTN SLC4A4 WDR1 LIMCH1 CCR7 UCP2 AZGP1 TGM2 PGD MKNK2 TBC1D8 PLD3 ME1 SLC17A3
CD74 HSPD1 KRT81 ESRP1 EAF2 SLC22A4 COG5 ZNF394 ABCF2 LGALS2 HSPB1 BSCL2 KRT6A RHOB PIP5K1B PPP1R15A S100A11 MSMB CLIC4 BANK1 BAG1 PRAME ACOT13 POLR2J BASP1
SERPINB5 LGALS1 PDE9A PHLDA2 ZFP36 FIS1 NR4A1 TPM2 HBD DHRS3 CLCA2 NME4 HLA-DPA1 ID1 ZNF195 LBH CDH1 YIPF3 GNB2 LXN DHDDS PPOX
